Gene list: CPC019 MCF7 6H-BRD-K25144184-10.0
Species: Homo sapiens
Database: Enrichr library LINCS L1000 Chem Pert
Set type: genes differentially expressed after treatment with a drug or compound
Resource: https://clue.io/

Up-regulated or higher (35):
- CYP2A7 (cytochrome P450 family 2 subfamily A member 7)
- MELK (maternal embryonic leucine zipper kinase)
- NR4A3 (nuclear receptor subfamily 4 group A member 3)
- HAVCR1 (hepatitis A virus cellular receptor 1)
- ACTG1 (actin gamma 1)
- PSMD10 (proteasome 26S subunit, non-ATPase 10)
- CA12 (carbonic anhydrase 12)
- DDX19A (DEAD-box helicase 19A)
- IL6ST (interleukin 6 cytokine family signal transducer)
- AMDHD2 (amidohydrolase domain containing 2)
- XK (X-linked Kx blood group antigen, Kell and VPS13A binding protein)
- FAM149B1 (family with sequence similarity 149 member B1)
- PARP2 (poly(ADP-ribose) polymerase 2)
- CAPRIN1 (cell cycle associated protein 1)
- IGFBP1 (insulin like growth factor binding protein 1)
- ACAA2 (acetyl-CoA acyltransferase 2)
- GHRHR (growth hormone releasing hormone receptor)
- ZNF492 (zinc finger protein 492)
- BCAT1 (branched chain amino acid transaminase 1)
- CASP1 (caspase 1)
- IFNA2 (interferon alpha 2)
- MTCL1 (microtubule crosslinking factor 1)
- ATP5MJ (ATP synthase membrane subunit j)
- ATP2A3 (ATPase sarcoplasmic/endoplasmic reticulum Ca2+ transporting 3)
- CPNE3 (copine 3)
- ATP9A (ATPase phospholipid transporting 9A)
- IMPG1 (interphotoreceptor matrix proteoglycan 1)
- TATDN2 (TatD DNase domain containing 2)
- AURKA (aurora kinase A)
- BSPRY (B-box and SPRY domain containing)
- PPP2R3B (protein phosphatase 2 regulatory subunit B''beta)
- PPP2R5D (protein phosphatase 2 regulatory subunit B'delta)
- ADAR (adenosine deaminase RNA specific)
- ATRX (ATRX chromatin remodeler)
- MVB12B (multivesicular body subunit 12B)

Down-regulated or lower (23):
- FRMPD1 (FERM and PDZ domain containing 1)
- SPDL1 (spindle apparatus coiled-coil protein 1)
- AP1M2 (adaptor related protein complex 1 subunit mu 2)
- ASF1A (anti-silencing function 1A histone chaperone)
- NOSIP (nitric oxide synthase interacting protein)
- DR1 (down-regulator of transcription 1)
- DNAH3 (dynein axonemal heavy chain 3)
- ANAPC5 (anaphase promoting complex subunit 5)
- NFIB (nuclear factor I B)
- BLK (BLK proto-oncogene, Src family tyrosine kinase)
- BMP15 (bone morphogenetic protein 15)
- CSNK1A1 (casein kinase 1 alpha 1)
- CEND1 (cell cycle exit and neuronal differentiation 1)
- LINC01565 (long independently transcribed non-coding RNA 1565)
- ASGR2 (asialoglycoprotein receptor 2)
- ABCD3 (ATP binding cassette subfamily D member 3)
- ARHGAP35 (Rho GTPase activating protein 35)
- SMYD3 (SET and MYND domain containing 3)
- ASIC2 (acid sensing ion channel subunit 2)
- CASP10 (caspase 10)
- HLA-DMA (major histocompatibility complex, class II, DM alpha)
- ITCH (itchy E3 ubiquitin protein ligase)
- PDE4DIP (phosphodiesterase 4D interacting protein)
